Organism: Mus musculus
Source: Enrichr library RummaGEO DrugPerturbations 2025
Set type: genes differentially expressed after treatment with a drug or compound
Resource: https://rummageo.com/

Up-regulated or higher (133):
2900026A02Rik Aatk Abca2 Ache Antkmt Arhgef4 As3mt Bend5 Bicdl1 Borcs5 Btbd2 Cacna1h Carmil3 Ccdc122 Cdc42bpg Cul9 Cyb5r3 Dctn1 Dhx34 Dpysl4 Dtx1 Elapor2 Enpp2 Enpp5 Entrep3
Espn Esyt1 Etv4 Fam110a Fam174a Fez2 Fgf1 Flywch1 Fzd2 Fzd8 Ggact Glod4 Glrb Gna11 Gnao1 Gorasp1 Gpc1 Gpm6a Gprc5c H1f10 Hapln1 Hdac11 Herc3 Hes6 Hsf4
Inafm2 Itpk1 Jag2 Kcnh2 Kcnj12 Klhl22 Lrrc38 Lrrc39 Ltbp3 Lypd6 Lzts3 Man2c1 Mapk8ip1 Marveld1 Mettl26 Mrgpre Mroh1 Nek9 Nfasc Nkain2 Nr2f1 Ntn1 Phactr3 Piezo2 Pik3r2
Pink1 Plbd2 Porcn Prune2 Pth1r Ptk2b Raf1 Rbck1 Rgs17 Rnase1 Rpap1 Rspo3 Rtn4rl1 Rwdd3 Samd14 Sbspon Scap Sdk2 Sdsl Selenon Serinc2 Shox2 Ski Slc22a3 Slc2a8
Slc6a8 Slc75a1 Slc8a2 Slc9b2 Smarcd3 Smim1 Smo Spata45 Sphkap Srpx2 Stard10 Stk33 Tafa1 Tbxa2r Tmem250 Tmem8b Tnfrsf11b Tns2 Trim3 Trim8 Trnp1 Trpm4 Ttll11 Ufsp1 Unc5a
Usp20 Vwc2 Wnk2 Zcchc18 Zfp385c Zfp503 Zfp523 Zfp703

Down-regulated or lower (39):
Pdgfrl, Il33, Sparc, Plod1, Rnpc3, Eci2, Pknox1, Hsp90b1, Dchs1, Ephb2, Calr, Egfr, Pdia3, Zfp451, Tmem183a, Sema6a, Slit2, B4galt1, Dnajb8, Abhd17b, Hdlbp, Sntb2, Dennd3, Pdia6, Gprc6a,
Medag, Pdia4, Ptbp3, Peg10, Chrnb1, Creld2, Hspa5, Sdf2l1, Igf2bp2, Bdkrb1, Sema6d, Nup188, Serpinh1, Ephb1

Gene set: GSE175683 3 V 2 ANGIOTENSIN II MOUSE
Study: GSE175683
